# GSE120290 Young-Old Mm Chip Liver

Organism: Homo sapiens
Source: Enrichr library Diabetes Perturbations GEO 2022
Set type: genes differentially expressed in disease samples or models against controls
Resource: https://appyters.maayanlab.cloud/#/Gene_Expression_T2D_Signatures

Up-regulated or higher (163):
ABCG2 ACSL4 ADGRF1 AGAP2 ANKHD1 ANP32E APOA4 APPL1 ASB7 ASNS ATP13A3 BBS5 BRIX1 CAMKMT CARNMT1 CCDC66 CCL25 CCNC CCNYL1 CDC42EP5 CDCA7 CDH1 CDKN1B CDKN2C CENPQ
CEP192 CHD6 CHD7 CHIC1 CHID1 CHORDC1 CIB3 CISH CNR2 CNTNAP1 CSPP1 CSTF3 CYP7B1 DIMT1 DNAJC13 EHD4 EID3 F3 FABP5 FKTN FRA10AC1 GJC3 GPATCH8 GPR21 GTF2E2
GTPBP8 HECTD2 HHEX HIBADH HMCN1 HMGN5 HSP90AA1 HSPA1A HSPA4L HSPB1 HSPE1 HSPH1 IL1A IMPDH2 IQCB1 ITIH5 KDM5B KRT23 LARP1B LEPR LSM6 LTN1 LZTFL1 MEF2D MEIG1
MEIOB METTL1 METTL18 MID1 MMAA MPP7 MRPL47 MT-ND6 MYO9A NAA16 NEK1 NPAS2 NR4A1 NUDT7 NUP43 OBP2A ODC1 OGN ORC2 OSGIN1 OSGIN2 P4HA1 PDCD10 PDE4D PDIA4
PEG3 PGM3 PHC3 PHLDA1 PLAG1 PPIL6 PRKCZ PRRG4 PTEN PTPN4 PURB RAB23 RARRES1 RBMX RIF1 RPS6KA3 SAA1 SAA2 SCLT1 SDF2L1 SEL1L3 SENP8 SLC34A2 SLC5A3 SMURF2
SNX16 SPATA22 SPRED2 SRSF3 SSH2 STAP1 STXBP4 SWT1 TAF1D TBC1D19 TBC1D30 TC2N TCEAL1 THAP2 TMEM62 TMEM69 TOP2A TRA2A TRA2B TRDN TRIM13 TSEN15 TTC32 UBE2V1 UPF2
UPRT UTP18 VBP1 XPO1 XRCC5 YTHDC2 ZBTB1 ZC3H15 ZDHHC2 ZFP62 ZFYVE16 ZSCAN29 ZYG11A

Study: GSE120290
